Gene list: CPC006 PL21 6H-mk-2206-10.0
Species: Homo sapiens
Database: Enrichr library LINCS L1000 Chem Pert
Set type: genes differentially expressed after treatment with a drug or compound
Resource: https://clue.io/

Up-regulated or higher (94):
ZCCHC24, GOLGA2, KLF3-AS1, CA4, RPL5, HCCS, TRIM13, IDH1, BNC2, MAN2B1, GNL3L, ENPP1, CCT8L2, SMC1A, AOX1, ETV2, ERG28, CAPRIN1, KRT84, CA12, PLSCR1, CIZ1, NOTCH1, PIH1D1, ELK4,
SPAG4, MRPL24, CCNG2, CD81, ANKRD12, IL17RC, FOXJ3, CHRNA9, KAT8, C1QB, CACNA1D, JPT2, KANSL1L, ADCYAP1, C1QA, CD40, NAXD, DENR, SLC30A3, PRR5, PAGR1, NTRK2, B4GALT3, CAPN1, CDC14B,
CGREF1, L1CAM, ABI2, EP300, FASTKD5, ERAP1, EDNRB, CEND1, ICAM2, PYCR3, CASKIN2, CA3, COPZ2, PPARG, DPM2, CLN3, CLIP1, CFH, CCNC, KDM4B, ALPG, DNAH3, CREB1, EPHA3, CCKBR,
HTR5A, AFF1, AGL, NMT1, CCNA2, GTF2H3, PTPRF, CTRL, NPAS1, ABHD6, PTPRJ, CHML, PUS7L, TBC1D1, BIRC2, CAPN10, CCZ1, CCDC144A, CLEC4A

Down-regulated or lower (53):
- ABHD2 (abhydrolase domain containing 2, acylglycerol lipase)
- ACRV1 (acrosomal vesicle protein 1)
- ADCY2 (adenylate cyclase 2)
- ADRB1 (adrenoceptor beta 1)
- ANK2 (ankyrin 2)
- AP1M2 (adaptor related protein complex 1 subunit mu 2)
- APBB2 (amyloid beta precursor protein binding family B member 2)
- APOC4 (apolipoprotein C4)
- ARHGAP15 (Rho GTPase activating protein 15)
- ASGR2 (asialoglycoprotein receptor 2)
- ASRGL1 (asparaginase and isoaspartyl peptidase 1)
- ASS1 (argininosuccinate synthase 1)
- ATXN7L1 (ataxin 7 like 1)
- AVEN (apoptosis and caspase activation inhibitor)
- BMP1 (bone morphogenetic protein 1)
- BRCA2 (BRCA2 DNA repair associated)
- BTC (betacellulin)
- CCNB1 (cyclin B1)
- CEP57 (centrosomal protein 57)
- CHD7 (chromodomain helicase DNA binding protein 7)
- COBLL1 (cordon-bleu WH2 repeat protein like 1)
- COG7 (component of oligomeric golgi complex 7)
- CPNE6 (copine 6)
- CPSF6 (cleavage and polyadenylation specific factor 6)
- CROCC (ciliary rootlet coiled-coil, rootletin)
- DAZAP1 (DAZ associated protein 1)
- DCXR (dicarbonyl and L-xylulose reductase)
- DKC1 (dyskerin pseudouridine synthase 1)
- DLK2 (delta like non-canonical Notch ligand 2)
- DOT1L (DOT1 like histone lysine methyltransferase)
- DUSP1 (dual specificity phosphatase 1)
- EDNRB (endothelin receptor type B)
- EPB41L1 (erythrocyte membrane protein band 4.1 like 1)
- FAM149B1 (family with sequence similarity 149 member B1)
- GABRR2 (gamma-aminobutyric acid type A receptor subunit rho2)
- GATA3 (GATA binding protein 3)
- GDI2 (GDP dissociation inhibitor 2)
- HELLS (helicase, lymphoid specific)
- HELZ (helicase with zinc finger)
- HLA-B (major histocompatibility complex, class I, B)
- HMGCR (3-hydroxy-3-methylglutaryl-CoA reductase)
- HNRNPH2 (heterogeneous nuclear ribonucleoprotein H2)
- MAIP1 (matrix AAA peptidase interacting protein 1)
- NRAS (NRAS proto-oncogene, GTPase)
- NTRK2 (neurotrophic receptor tyrosine kinase 2)
- OCM2 (oncomodulin 2)
- POLE2 (DNA polymerase epsilon 2, accessory subunit)
- PPP1R7 (protein phosphatase 1 regulatory subunit 7)
- QTMAN (queuosine-tRNA mannosyltransferase)
- RAI14 (retinoic acid induced 14)
- RPS6KA1 (ribosomal protein S6 kinase A1)
- SSBP2 (single stranded DNA binding protein 2)
- ZBTB3 (zinc finger and BTB domain containing 3)
